6hr vitamin A
Rattus norvegicus, Enrichr library TG GATES 2020

Set type: genes differentially expressed in rat or human cells and tissues after a compound
Resource: https://toxico.nibiohn.go.jp/english/

Genes (320):
Rprm, Lcmt1, Igdcc3, Rpp21, Sox4, Prr5, Fbxo5, Cyp26b1, Afmid, Nherf1, Slc25a51l1, Nqo2, Cnn3, Rarb, Nr1i2, Plxnd1, Lifr, Tlcd4, Rbbp8, Zfp385a, Cd38, Rnf125, Hmox1, Nr1i3, Dtnb,
Igfbp2, Gse1, Osbpl11, Carhsp1, Adss1, Pdlim1, Cobl, Onecut2, Clec14a, Ptdss2, Cdc73, Zfp697, Fbxo9, Mest, Tspyl4, Bco1, Epb41l1, Lrp3, Zfp385b, Inhba, Insig2, Alas1, Islr, Slco1a4, Sfxn1,
Cfl2, Foxn3, Nat8f4, Pde2a, Dtx3l, Tiparp, Prmt2ip, Mims2, Klhdc7a, Gpr146, Aebp2, Pard3, Angptl4, Card10, Gpr108, Cd82, Pde4b, Mt2, Dipk2a, P2ry1, Bcl2l11, INF2Q, Ifnar2, Rassf7, Dab1,
Cyth3, Osgin1, Asph, Fxyd6, Sh3bp5, Cebpb, Rbp1, Nr3c1, Abcg8, LOC102554026, Gucd1, Mmd2, Wnt4, Alcam, Mknk2, Hes6, Slc28a2, Sh3gl3, Slc43a1, Stk24, Plxna2, Pgpep1, Zfp618, Abcb1a, Adora1,
Tp53i11, Wfdc3, Atp2b2, Dusp1, Ccnd1, Cyp8b1, Alpl, Rab30, Fam89a, Igsf5, St6gal1, Tstd1, Tef, Tyw1, Decr2, Yeats4, Wsb1, Plekha4, Tmem86a, Tsku, Fat1, Cnksr3, Gdf15, Dhrs3, Arhgef26,
Cmip, Ninj1, Pctp, Id2, Gpd1l, Larp1b, Ackr3, Gnmt, Vav2, Rnf144b, Chn2, LOC102550606, Actg1, Cd320, Fundc2, Snx21, Ttc13, Rtp3, Zfp518b, Fdft1, Ifrd1, LOC102550246, Yipf1, Il1a, Coq8a,
Adarb1, Rb1, Fabp7, Lrat, Stom, Palmd, Nat8, Deptor, Eci3, Rcbtb2, Myorg, Ppif, Fam13a, Psat1, Rasd1, Camk2n1, Ripk4, Abhd15, Agtr1a, Pkdcc, Cryl1, Rbm47, Plcxd2, Dact2, Lck,
Cisd3, Rnf152, Nfia, Inhbe, Lims2, Vps13d, Dlc1, Zfp354a, Rab40b, Klf6, S1pr3, Loxl2, Ppp1r3b, Rcbtb1, Epha2, Coq10a, Ip6k2, Pcp4l1, Mideas, Acot3, Por, Sox7, Cyp26a1, Bmp4, St6galnac4,
Hjv, Ackr4, Fgf21, Tbc1d23, Tnfrsf11a, Tom1l2, Gja4, Proser2, Mmp14, Cdc42ep4, Gcgr, Clip2, Lyst, Aqp1, Ubr2, Ncald, Cidec, Smco4, Cenpl, Bcl2l1, Klf15, Pabpn1, Cldn3, Jup, Cnpy3,
Adamtsl4, Hip1r, Cndp2, Cdc42ep1, Mid1ip1, Siva1, Rbpms, Mcrip2, Atosa, Lmnb1, Rell1, Gtf2e2, Slc22a23, Rapgef5, Tubb2a, Gucy1a1, Calcrl, Usp38, Nedd9, Hhip, Cxcl14, Gck, Rbpms2, Nags, Gucy1b1,
Crem, Tgm2, Med13, Gramd2b, AMD2, Usp2, Frk, G0s2, Pcsk9, Emilin1, Mthfr, Nr0b2, Id4, Ablim3, Slc45a3, Amacr, Chd1l, Tfcp2, Avpr1a, Cldn10, Tm4sf4, Irak3, Rcan1, Ccl24, Ccng1,
Slc25a25, Lyve1, Rbfa, Baiap2l1, Ankrd44, Mospd3, Gde1, Rab17, Cadm1, Irak1bp1, Thbd, Atp8b1, Tmem144, Adra2b, S1pr1, Pla2g12a, Simc1, Rcn1, Tent2, Sigirr, Slc6a6, Slc25a10, Sgpl1, Aldh18a1, Slc25a48,
Pdgfrb, Sowahc, Adam6, Fbxo46, Tjp2, Rbm39, Ubxn2a, Bmp5, Fmo5, Slc19a2, H6pd, Cyp2c22, Rcl1, Tmem273, Atf4, Sh2d4a, Kiaa1671, Abhd4, Zdhhc14, Abcg5
